Silenced gene: GRTP1
Species: Homo sapiens
Database: CM4AI KOLF21J CRISPRi Gene Perturbation Atlas, Harmonizome

Up-regulated genes (222):
AAMP ABCA8 ABCB11 ABCG5 ABI3 ABLIM3 ACKR1 ACP4 ACP7 ACSM1 ACSM5 ADGRF4 AHNAK2 ALB ANGPTL7 ANKK1 ANKRD30A ARHGAP15 ARHGAP20 ARHGAP32 ASAH1 ASB12 ASB17 ASCL1 AWAT1
BHLHA15 BRDT C10orf53 C11orf87 C12orf71 C9 CAMK1G CARMIL3 CAT CCDC154 CCDC83 CCIN CCN3 CCNI2 CD34 CDHR5 CEP162 CFAP100 CFAP47 CFI CHI3L1 CHRFAM7A CHRNA10 CHRNB3 CIMIP3
CMTM2 CPA2 CPLX1 CPSF4L CTXN2 CYP4B1 DCAF4L1 DCLK3 DDN DDX25 DEFB108B DET1 DSG3 DYNC1I2 EBF3 EBI3 EDDM3A EFCAB7 EGFL6 EIF2S3B ERGIC1 FAM131A FAM167A FAM78A FAM81B
FCRLB FETUB FKBP6 FNDC5 FOXA2 FOXD1 FOXP2 FUBP1 GABRE GALNT15 GALR2 GALR3 GAS2L2 GATA6 GBA3 GCM1 GP1BB GPR62 GPR83 GPR85 GUCA1A H2BC5 HAS1 HELT HIC1
HSD3B7 HTR1B IBSP IFITM10 IGFL3 IGSF9B IL17B IL17REL IL1R2 IRX5 ISM2 ITGB3 KCNC2 KGD4 KHDC3L KIF4B KLRK1 KRT17 LARS1 LCP2 LENG9 LGALS1 LHX2 LOC122319696 LOC124903233
LRRC38 LSM10 LSS LY96 LYZL1 MAP3K19 MAT1A MCCD1 METTL23 MRO MST1 MYBPHL MYL5 MYOT NAT16 NKD2 NKX6-1 NPFFR1 NPIPA6 NPIPB9 NREP NRROS NTRK2 NWD1 OR14A16
OR56B1 P2RX3 PAGE4 PAM16 PANO1 PCDHA3 PCDHAC2 PGC PJA1 PLAAT4 PNMA5 PNPLA1 PON1 POSTN POU3F2 POU3F4 PRELP PRSS22 PRSS33 PTGER3 RAMP3 RNF128 RNF19B RPA4 RS1
SAA1 SAA2 SCN7A SCRT2 SERPINA11 SERPINB9 SH3TC2 SHBG SHISA3 SHLD1 SLA2 SLC23A3 SLC26A9 SLC4A1 SLC52A1 SLC5A9 SLC6A2 SLC6A4 SLX1A SMIM41 SNAP25 SRPK1 ST6GALNAC2 SUN3 TBX18
TCEA3 TH THSD8 TIMM22 TKTL1 TLX2 TMED4 TMEM139 TMPRSS11F TMSB10 TSPO2 TTC16 TUBA4A UBE2L5 VEZT WNT11 WNT2 XPO5 ZNF214 ZNF471 ZNRD2 ZSCAN20
